tetracycline-2243
Homo sapiens, Harmonizome dataset CMAP Signatures of Differentially Expressed Genes for Small Molecules

Set type: small molecule perturbation
Association: gene-small molecule associations by differential expression of gene following small molecule perturbation
Measurement: gene expression by microarray

Increased expression (98):
- TAF1 (TATA-box binding protein associated factor 1)
- SLC30A3 (solute carrier family 30 member 3)
- KIF24 (kinesin family member 24)
- NR6A1 (nuclear receptor subfamily 6 group A member 1)
- DHRS7 (dehydrogenase/reductase 7)
- ARFGEF2 (ARF guanine nucleotide exchange factor 2)
- AMBP (alpha-1-microglobulin/bikunin precursor)
- PIK3IP1 (phosphoinositide-3-kinase interacting protein 1)
- S100A7 (S100 calcium binding protein A7)
- SNHG14 (small nucleolar RNA host gene 14)
- BRINP2 (BMP/retinoic acid inducible neural specific 2)
- FBXO4 (F-box protein 4)
- NR2E3 (nuclear receptor subfamily 2 group E member 3)
- PVR (PVR cell adhesion molecule)
- HIC2 (HIC ZBTB transcriptional repressor 2)
- PBXIP1 (PBX homeobox interacting protein 1)
- LOX (lysyl oxidase)
- LRP12 (LDL receptor related protein 12)
- S100A8 (S100 calcium binding protein A8)
- PCSK6 (proprotein convertase subtilisin/kexin type 6)
- PXN (paxillin)
- SOX30 (SRY-box transcription factor 30)
- PLEKHF1 (pleckstrin homology and FYVE domain containing 1)
- BCL11A (BCL11 transcription factor A)
- LRP4 (LDL receptor related protein 4)
- SRGAP3 (SLIT-ROBO Rho GTPase activating protein 3)
- ONECUT2 (one cut homeobox 2)
- SYDE1 (synapse defective Rho GTPase activating protein 1)
- CEACAM1 (CEA cell adhesion molecule 1)
- OPLAH (5-oxoprolinase, ATP-hydrolysing)
- TOR4A (torsin family 4 member A)
- DRC11 (dynein regulatory complex subunit 11)
- SGCD (sarcoglycan delta)
- FHL1 (four and a half LIM domains 1)
- ITGAM (integrin subunit alpha M)
- DNAI2 (dynein axonemal intermediate chain 2)
- MSL3 (MSL complex subunit 3)
- SULT1B1 (sulfotransferase family 1B member 1)
- TTN (titin)
- USP12 (ubiquitin specific peptidase 12)
- APBA1 (amyloid beta precursor protein binding family A member 1)
- YPEL1 (yippee like 1)
- MOB3B (MOB kinase activator 3B)
- PTPN12 (protein tyrosine phosphatase non-receptor type 12)
- GRK5 (G protein-coupled receptor kinase 5)
- DMBT1 (deleted in malignant brain tumors 1)
- BTN2A2 (butyrophilin subfamily 2 member A2)
- FRMD1 (FERM domain containing 1)
- DLK2 (delta like non-canonical Notch ligand 2)
- IGFBP5 (insulin like growth factor binding protein 5)
- SLPI (secretory leukocyte peptidase inhibitor)
- ZNF137P (zinc finger protein 137, pseudogene)
- ZNF493 (zinc finger protein 493)
- ALDOB (aldolase, fructose-bisphosphate B)
- IHH (Indian hedgehog signaling molecule)
- PKP2 (plakophilin 2)
- TMCO6 (transmembrane and coiled-coil domains 6)
- IL1RAP (interleukin 1 receptor accessory protein)
- NUP188 (nucleoporin 188)
- TBX5 (T-box transcription factor 5)
- PROZ (protein Z, vitamin K dependent plasma glycoprotein)
- GAD1 (glutamate decarboxylase 1)
- SPOCK2 (SPARC (osteonectin), cwcv and kazal like domains proteoglycan 2)
- SUGP1 (SURP and G-patch domain containing 1)
- MRTFA (myocardin related transcription factor A)
- COL6A1 (collagen type VI alpha 1 chain)
- MLXIP (MLX interacting protein)
- USB1 (U6 snRNA biogenesis phosphodiesterase 1)
- FERMT2 (FERM domain containing kindlin 2)
- TSC22D2 (TSC22 domain family member 2)
- MMP25 (matrix metallopeptidase 25)
- AKT2 (AKT serine/threonine kinase 2)
- IL2RB (interleukin 2 receptor subunit beta)
- CCNK (cyclin K)
- FABP3 (fatty acid binding protein 3)
- GSK3A (glycogen synthase kinase 3 alpha)
- GREB1L (GREB1 like retinoic acid receptor coactivator)
- SLC17A7 (solute carrier family 17 member 7)
- HOXB2 (homeobox B2)
- DIO2 (iodothyronine deiodinase 2)
- DDX17 (DEAD-box helicase 17)
- RARB (retinoic acid receptor beta)
- CEACAM4 (CEA cell adhesion molecule 4)
- SCAPER (S-phase cyclin A associated protein in the ER)
- ZNF702P (zinc finger protein 702, pseudogene)
- CCR5 (C-C motif chemokine receptor 5)
- TBL1Y (transducin beta like 1 Y-linked)
- MBD2 (methyl-CpG binding domain protein 2)
- HLA-DOA (major histocompatibility complex, class II, DO alpha)
- AHNAK (AHNAK nucleoprotein)
- OAZ3 (ornithine decarboxylase antizyme 3)
- NPR1 (natriuretic peptide receptor 1)
- HPGDS (hematopoietic prostaglandin D synthase)
- CYP2A6 (cytochrome P450 family 2 subfamily A member 6)
- HOXA1 (homeobox A1)
- SIRT5 (sirtuin 5)
- LUZP4 (leucine zipper protein 4)
- CADM4 (cell adhesion molecule 4)

Decreased expression (99):
PTK6, CDON, POM121, B3GNT3, TMLHE, NOD1, RAD54L2, CDC42EP1, ROBO3, KCNS1, SLIT2, SP1, RAB40C, KLF7, KIAA0319L, DNM3, CD82, RHBDD3, PLAC1, FBXL7, CEP97, TRAIP, DPY19L1P1, ZNF286A, SMARCD3,
CCDC134, OVOL1, AMPD1, NBL1, ZDHHC14, DNMT3A, TFF2, NEUROD4, HNRNPA3P1, ARHGDIB, PTPRU, USP20, CD80, PDE6B, PCOTH, FBXL8, SIPA1, POMT2, PICK1, OSMR, EMID1, DNAJC28, TIGD6, ZNF134, PAIP2B,
SAYSD1, NPFFR1, GTF2H3, CD34, LHX1, HELZ, GPR21, STX1A, SCD5, ZNF394, CLBA1, KDM8, GADD45G, CD83, CLDN1, CUZD1, STAG3L1, OR2F1, NIPAL2, A4GALT, MICOS10P1, CLSPN, VGF, MRPL41, PITPNM1,
DNAJA4, EMCN, NSD1, SUV39H2, THNSL2, C1orf54, GNG4, NOCT, CDH10, CDK18, ERN2, PLD3, C19orf73, ZBTB33, DNAL4, CLSTN2, HROB, TMPRSS4, ALPK1, ZNF136, PRPH, PIGN, GPR87, IQSEC2
